Gene set: CPC008 PC3 24H-bjm-csc-19 brd-k92817986-10.0
Species: Homo sapiens
Database: Enrichr library LINCS L1000 Chem Pert
Set type: genes differentially expressed after treatment with a drug or compound
Resource: https://clue.io/

Up-regulated or higher (28):
ASRGL1, UBQLN2, CAV1, CPA4, ACAN, ITM2B, TAF1D, KIF5C, C2CD5, ACAP1, APOE, ADH5, CACYBP, JUN, CDHR1, SNCA, ERLIN1, ATF1, GRID2, RBM15B, HSD17B11, GTSE1, PTK2B, ADSL, ASMTL-AS1,
CDH3, AURKB, BAP1

Down-regulated or lower (34):
ABHD6, ACTR5, ADGRE3, ALDH1A3, AOAH, ARAP3, ARL1, ATP6V1D, ATP8B4, CAPRIN1, CD84, COX5B, CTSE, DBN1, DHX29, EED, EIF4EBP1, EPB41L1, FOLH1, GPX7, GUCY1A2, ITGB5, LYRM1, MAPKAPK2, MELK,
NOTCH1, OXCT1, PRPF18, RABGAP1L, SRPK1, SRPRB, TERF2IP, TRAM2, ZC2HC1C
